Organism: Homo sapiens
Source: Harmonizome dataset LINCS L1000 CMAP Signatures of Differentially Expressed Genes for Small Molecules
Set type: small molecule perturbation
Association: gene-small molecule associations by differential expression of gene following small molecule perturbation
Measurement: gene expression by L1000 assay

Increased expression (120):
- GFPT1 (glutamine--fructose-6-phosphate transaminase 1)
- DUSP5 (dual specificity phosphatase 5)
- IGF2BP3 (insulin like growth factor 2 mRNA binding protein 3)
- NCF2 (neutrophil cytosolic factor 2)
- FTH1 (ferritin heavy chain 1)
- 1060P11.3
- TRIM2 (tripartite motif containing 2)
- XIST (X inactive specific transcript)
- GRB10 (growth factor receptor bound protein 10)
- F13A1 (coagulation factor XIII A chain)
- HMOX1 (heme oxygenase 1)
- AREG (amphiregulin)
- SAT1 (spermidine/spermine N1-acetyltransferase 1)
- ATF3 (activating transcription factor 3)
- MAFG (MAF bZIP transcription factor G)
- COL6A1 (collagen type VI alpha 1 chain)
- FOSL1 (FOS like 1, AP-1 transcription factor subunit)
- HSPA6 (heat shock protein family A (Hsp70) member 6)
- CTSL (cathepsin L)
- LARP6 (La ribonucleoprotein 6, translational regulator)
- ISG20 (interferon stimulated exonuclease gene 20)
- EGFR (epidermal growth factor receptor)
- MAFF (MAF bZIP transcription factor F)
- CAPN2 (calpain 2)
- KRT6A (keratin 6A)
- MAN2A1 (mannosidase alpha class 2A member 1)
- IFRD1 (interferon related developmental regulator 1)
- TRIB1 (tribbles pseudokinase 1)
- GTPBP2 (GTP binding protein 2)
- GPRC5A (G protein-coupled receptor class C group 5 member A)
- SRGN (serglycin)
- DNAJB1 (DnaJ heat shock protein family (Hsp40) member B1)
- MME (membrane metalloendopeptidase)
- LCN2 (lipocalin 2)
- CD9 (CD9 molecule)
- PPP1R15A (protein phosphatase 1 regulatory subunit 15A)
- FSCN1 (fascin actin-bundling protein 1)
- GADD45A (growth arrest and DNA damage inducible alpha)
- FNDC3B (fibronectin type III domain containing 3B)
- HSPA5 (heat shock protein family A (Hsp70) member 5)
- CHI3L1 (chitinase 3 like 1)
- SEL1L3 (SEL1L family member 3)
- HLA-B (major histocompatibility complex, class I, B)
- LYPD1 (LY6/PLAUR domain containing 1)
- CHAC1 (ChaC glutathione specific gamma-glutamylcyclotransferase 1)
- PRNP (prion protein (Kanno blood group))
- DDIT4 (DNA damage inducible transcript 4)
- JUN (Jun proto-oncogene, AP-1 transcription factor subunit)
- BTG3 (BTG anti-proliferation factor 3)
- FN1 (fibronectin 1)
- EPAS1 (endothelial PAS domain protein 1)
- TUFT1 (tuftelin 1)
- NIBAN1 (niban apoptosis regulator 1)
- LOXL2 (lysyl oxidase like 2)
- KDM3A (lysine demethylase 3A)
- NUCB2 (nucleobindin 2)
- S100A8 (S100 calcium binding protein A8)
- MYO10 (myosin X)
- GOLT1B (golgi transport 1B)
- TUBB2B (tubulin beta 2B class IIb)
- ZNF91 (zinc finger protein 91)
- NFIL3 (nuclear factor, interleukin 3 regulated)
- SLC7A11 (solute carrier family 7 member 11)
- CDKN1A (cyclin dependent kinase inhibitor 1A)
- SQSTM1 (sequestosome 1)
- KRT6B (keratin 6B)
- SFN (stratifin)
- P4HA2 (prolyl 4-hydroxylase subunit alpha 2)
- ASNS (asparagine synthetase (glutamine-hydrolyzing))
- ERP44 (endoplasmic reticulum protein 44)
- FOXD1 (forkhead box D1)
- GLRX (glutaredoxin)
- NDRG1 (N-myc downstream regulated 1)
- WSB1 (WD repeat and SOCS box containing 1)
- RGCC (regulator of cell cycle)
- AUTS2 (activator of transcription and developmental regulator AUTS2)
- ADORA2B (adenosine A2b receptor)
- HSPA13 (heat shock protein family A (Hsp70) member 13)
- CXCL8 (C-X-C motif chemokine ligand 8)
- COL6A2 (collagen type VI alpha 2 chain)
- GPR161 (G protein-coupled receptor 161)
- KRT17 (keratin 17)
- RANBP2 (RAN binding protein 2)
- PLAU (plasminogen activator, urokinase)
- HES1 (hes family bHLH transcription factor 1)
- GPM6B (glycoprotein M6B)
- DUSP1 (dual specificity phosphatase 1)
- IGFBP3 (insulin like growth factor binding protein 3)
- SERPINH1 (serpin family H member 1)
- DDIT3 (DNA damage inducible transcript 3)
- ARHGEF2 (Rho/Rac guanine nucleotide exchange factor 2)
- ANXA1 (annexin A1)
- RND3 (Rho family GTPase 3)
- MAP1B (microtubule associated protein 1B)
- ZIC1 (Zic family zinc finger 1)
- S100A2 (S100 calcium binding protein A2)
- ITGA5 (integrin subunit alpha 5)
- ECM1 (extracellular matrix protein 1)
- ANKRD11 (ankyrin repeat domain 11)
- ADM (adrenomedullin)
- UPP1 (uridine phosphorylase 1)
- FOXF2 (forkhead box F2)
- S100A9 (S100 calcium binding protein A9)
- MIR22HG (MIR22 host gene)
- SLC2A3 (solute carrier family 2 member 3)
- COXFA4L2 (cytochrome c oxidase hypoxia associated subunit FA4L2)
- CD44 (CD44 molecule (IN blood group))
- DNAJB9 (DnaJ heat shock protein family (Hsp40) member B9)
- JMJD6 (jumonji domain containing 6, arginine demethylase and lysine hydroxylase)
- HLA-A (major histocompatibility complex, class I, A)
- CSRP2 (cysteine and glycine rich protein 2)
- SDF2L1 (stromal cell derived factor 2 like 1)
- POPDC3 (popeye domain cAMP effector 3)
- VEGFA (vascular endothelial growth factor A)
- GSDME (gasdermin E)
- IER5 (immediate early response 5)
- SST (somatostatin)
- SOX9 (SRY-box transcription factor 9)
- TMEM45A (transmembrane protein 45A)
- KLF6 (KLF transcription factor 6)

Decreased expression (177):
NUP210, MPC2, KIF2C, TPX2, TFF3, CCNB2, PTGDS, TCN1, DDX17, ADIRF, HMMR, FOXM1, ASPM, NTS, UBE2C, KIF11, RPS4Y1, TOP2A, GREB1, CDCA8, H2AX, RBBP7, UBR7, EMP2, FXYD3,
MYCBP, APLP2, SUV39H1, ALDH1A1, SEPHS1, PCNA, MCM2, SMC4, B3GNT1, MKI67, HEXIM1, CXCL12, EVL, DCXR, CCNF, TESC, XBP1, AKT1, CHEK2, TMT1A, NDUFA3, DHCR24, CHRDL1, DDX3Y, DTL,
SRSF1, NET1, DDB2, ITPK1, SORL1, PTP4A2, CHPT1, KIF20A, ATP5IF1, HOXC6, C2CD5, HPGD, TSPAN13, HMGB2, ECHS1, CCNA2, NRIP1, CYFIP2, ETFB, AKAP7, AURKA, NBN, CDKN3, SNRNP25, PLK1,
SH3BP5, PCCB, DCPH1, TMEM97, AKR7A2, CA12, AGR2, PRSS23, NME4, SLC27A5, LXN, RBM47, TMPO, BDH1, FLNB, RFC5, PTTG1, GINS1, TYMS, CENPM, DNAJC12, ABCD3, NEK2, TSPAN6, SLC19A2,
ECT2, PCLAF, SKIC8, H2AC25, NHERF1, MINDY1, THBS1, WWP1, OLFM1, TRMT5, LSM3, POLR2L, CENPA, PBK, C7, RRM2, RPS27L, DLGAP5, HNMT, PRKAR2B, ZNF185, TPD52L1, PPIH, TFF1, GINS2,
CELSR2, TACSTD2, CDK1, LGALS3BP, FAM162A, AGTR1, LIG1, TMEM14A, SPDEF, VRK1, FAM111A, CENPF, BIRC5, HADH, NR2F2, ARL6IP1, PLS1, TUBB, MUC1, DCK, TSPAN4, PLK4, NPY1R, NCAPH, GATA3,
MGST2, PEBP1, FANCI, STMN1, KIF15, GTF2H5, DUT, ASF1B, CDKN2C, ESR1, ZWINT, FOLR1, UBE2S, MAD2L1, UGT2B28, PAFAH1B3, POLE2, TTK, GPD1L, MEGF9, MELK, RFC3, ABLIM1, COX17, TACC3,
BUB1, PRC1

Gene set: BRD-K96076993_-666_MCF7_24.0_h_10.0_um
